# zimeldine-5670

Organism: Homo sapiens
Source: Harmonizome dataset CMAP Signatures of Differentially Expressed Genes for Small Molecules
Set type: small molecule perturbation
Association: gene-small molecule associations by differential expression of gene following small molecule perturbation
Measurement: gene expression by microarray

Increased expression (100):
ACRV1, ACSM1, ACTN2, AQP3, ATP1A2, ATP1B2, BCAP29, C8A, CAMK1, CAMK2G, CARD10, CCDC71, CD248, CD80, CD8A, CDA, CIITA, CILP, CLEC7A, CNN3, CNNM1, COL14A1, CYP1B1, DDX3X, DHX34,
DLX4, DNAJB5, DOCK6, ECE1, EGFR, EPHB1, F5, FGF18, FHL1, FSHB, GABRA2, GABRR2, GADD45G, GFI1B, GNA14, HOXB9, HRH1, HTR2C, ICOSLG, IDUA, IL11, INPP4A, KCNH2, KCNJ1, KCNJ15,
KCNJ5, KIF1C, KIR2DL3, KRT33A, KRT83, LIN7A, LPIN1, MDFI, MMP13, MYO3A, NEK9, NEUROD4, NPTX1, NR6A1, NRF1, OLFM1, OPRK1, PDE4C, PLAC1, PLCB1, PRDM1, PRDM14, RAB30, RAP2B, RAPGEF5,
RBM12B, RERE, RREB1, SDHB, SERGEF, SLC17A6, SLC66A3, SLC6A20, SMAD3, SPHK2, SSTR5, TBC1D2B, TEF, TMT1A, TNC, TNP2, TRD, TRIM10, TUBA3C, URB1, VIPR1, XCR1, ZIM2, ZNF460, ZNF76

Decreased expression (97):
- LRRC37A3 (leucine rich repeat containing 37 member A3)
- HOXD11 (homeobox D11)
- RCAN3 (regulator of calcineurin 3)
- SPAG4 (sperm associated antigen 4)
- XK (X-linked Kx blood group antigen, Kell and VPS13A binding protein)
- ADCY6 (adenylate cyclase 6)
- VPS50 (VPS50 subunit of EARP/GARPII complex)
- H2BC17 (H2B clustered histone 17)
- GASK1B (golgi associated kinase 1B)
- GPRASP1 (G protein-coupled receptor associated sorting protein 1)
- ARID3B (AT-rich interaction domain 3B)
- ITGA10 (integrin subunit alpha 10)
- TRPM4 (transient receptor potential cation channel subfamily M member 4)
- ERCC4 (ERCC excision repair 4, endonuclease catalytic subunit)
- XYLT2 (xylosyltransferase 2)
- RNF125 (ring finger protein 125)
- ANKZF1 (ankyrin repeat and zinc finger peptidyl tRNA hydrolase 1)
- ZNF365 (zinc finger protein 365)
- SMPD2 (sphingomyelin phosphodiesterase 2)
- GSTA4 (glutathione S-transferase alpha 4)
- PIGZ (phosphatidylinositol glycan anchor biosynthesis class Z (Gwada blood group))
- TDRD1 (tudor domain containing 1)
- KRT13 (keratin 13)
- MTHFSD (methenyltetrahydrofolate synthetase domain containing)
- INPP1 (inositol polyphosphate-1-phosphatase)
- C1orf105 (chromosome 1 open reading frame 105)
- CGA (glycoprotein hormones, alpha polypeptide)
- RPGRIP1L (RPGRIP1 like)
- NXPE3 (neurexophilin and PC-esterase domain family member 3)
- ZNF74 (zinc finger protein 74)
- SLC38A12 (solute carrier family 38 member 12)
- SLC68A1 (solute carrier family 68 member 1)
- GPR3 (G protein-coupled receptor 3)
- MATK (megakaryocyte-associated tyrosine kinase)
- MICAL1 (microtubule associated monooxygenase, calponin and LIM domain containing 1)
- TPST1 (tyrosylprotein sulfotransferase 1)
- ZNF506 (zinc finger protein 506)
- LTBP2 (latent transforming growth factor beta binding protein 2)
- CHST2 (carbohydrate sulfotransferase 2)
- HERC5 (HECT and RLD domain containing E3 ubiquitin protein ligase 5)
- ZNF324 (zinc finger protein 324)
- PRODH (proline dehydrogenase 1)
- CD82 (CD82 molecule)
- ATP10D (ATPase phospholipid transporting 10D (putative))
- CCT6B (chaperonin containing TCP1 subunit 6B)
- SIK1 (salt inducible kinase 1)
- BCL2L2 (BCL2 like 2)
- BRAF (B-Raf proto-oncogene, serine/threonine kinase)
- RPL13P5 (ribosomal protein L13 pseudogene 5)
- CRIP1 (cysteine rich protein 1)
- TET3 (tet methylcytosine dioxygenase 3)
- GAN (gigaxonin)
- DGKE (diacylglycerol kinase epsilon)
- CDKL3 (cyclin dependent kinase like 3)
- GNL1 (G protein nucleolar 1)
- FAABTP (fatty acid amide binding transmembrane protein)
- ANKRD36 (ankyrin repeat domain 36)
- CLSPN (claspin)
- TMEM209 (transmembrane protein 209)
- LIME1 (Lck interacting transmembrane adaptor 1)
- DCAF13 (DDB1 and CUL4 associated factor 13)
- GNB1L (G protein subunit beta 1 like)
- FKBPL (FKBP prolyl isomerase like)
- ZNF10 (zinc finger protein 10)
- SNHG20 (small nucleolar RNA host gene 20)
- RUNDC3B (RUN domain containing 3B)
- TBX19 (T-box transcription factor 19)
- CYP26A1 (cytochrome P450 family 26 subfamily A member 1)
- FSTL3 (follistatin like 3)
- LAX1 (lymphocyte transmembrane adaptor 1)
- KDM8 (lysine demethylase 8 (putative))
- GTF2I (general transcription factor IIi)
- FCHO1 (FCH and mu domain containing endocytic adaptor 1)
- IRF6 (interferon regulatory factor 6)
- ZNF428 (zinc finger protein 428)
- FAM131A (family with sequence similarity 131 member A)
- NALF1 (NALCN channel auxiliary factor 1)
- AHDC1 (AT-hook DNA binding motif containing 1)
- SH3BGR (SH3 domain binding glutamate rich protein)
- MDM4 (MDM4 regulator of p53)
- TCTN2 (tectonic family member 2)
- VPS39 (VPS39 subunit of HOPS complex)
- RNPEPL1 (arginyl aminopeptidase like 1)
- WDR33 (WD repeat domain 33)
- SEMA4A (semaphorin 4A)
- CLGN (calmegin)
- MTHFD2L (methylenetetrahydrofolate dehydrogenase (NADP+ dependent) 2 like)
- OVGP1 (oviductal glycoprotein 1)
- VGF (VGF nerve growth factor inducible)
- GPATCH2L (G-patch domain containing 2 like)
- PADI1 (peptidyl arginine deiminase 1)
- FAM186A (family with sequence similarity 186 member A)
- TDRD12 (tudor domain containing 12)
- B3GNT4 (UDP-GlcNAc:betaGal beta-1,3-N-acetylglucosaminyltransferase 4)
- SLC26A2 (solute carrier family 26 member 2)
- MSANTD2 (Myb/SANT DNA binding domain containing 2)
- BMP15 (bone morphogenetic protein 15)
